Organism: Homo sapiens
Source: Enrichr library LINCS L1000 Chem Pert
Set type: genes differentially expressed after treatment with a drug or compound
Resource: https://clue.io/

Up-regulated or higher (44):
- ABCC5 (ATP binding cassette subfamily C member 5)
- AKAP13 (A-kinase anchoring protein 13)
- ALOX5AP (arachidonate 5-lipoxygenase activating protein)
- ARID4B (AT-rich interaction domain 4B)
- ARL2BP (ARF like GTPase 2 binding protein)
- BTBD8 (BTB domain containing 8)
- CAB39 (calcium binding protein 39)
- CCHCR1 (coiled-coil alpha-helical rod protein 1)
- CD40 (CD40 molecule)
- COMMD8 (COMM domain containing 8)
- COPZ1 (coat protein complex I subunit zeta 1)
- DLEC1 (DLEC1 cilia and flagella associated protein)
- DNAJC15 (DnaJ heat shock protein family (Hsp40) member C15)
- DTNA (dystrobrevin alpha)
- EAPP (E2F associated phosphoprotein)
- FAM149B1 (family with sequence similarity 149 member B1)
- FKBP1A (FKBP prolyl isomerase 1A)
- GUF1 (GTP binding elongation factor GUF1)
- H2BC8 (H2B clustered histone 8)
- HAVCR1 (hepatitis A virus cellular receptor 1)
- HMOX1 (heme oxygenase 1)
- HSPA13 (heat shock protein family A (Hsp70) member 13)
- HTR5A (5-hydroxytryptamine receptor 5A)
- ITGA2 (integrin subunit alpha 2)
- ITSN2 (intersectin 2)
- KLHL9 (kelch like family member 9)
- MAP2K2 (mitogen-activated protein kinase kinase 2)
- MEAK7 (MTOR associated protein MEAK7)
- MTMR7 (myotubularin related protein 7)
- MVB12B (multivesicular body subunit 12B)
- NBR1 (NBR1 autophagy cargo receptor)
- NCR3 (natural cytotoxicity triggering receptor 3)
- NPAS2 (neuronal PAS domain protein 2)
- P2RY2 (purinergic receptor P2Y2)
- PCMT1 (protein-L-isoaspartate (D-aspartate) O-methyltransferase)
- POU4F2 (POU class 4 homeobox 2)
- PPFIBP2 (PPFIB scaffold protein 2)
- PRPF18 (pre-mRNA processing factor 18)
- RASGRF1 (Ras protein specific guanine nucleotide releasing factor 1)
- RRAGA (Ras related GTP binding A)
- SMYD3 (SET and MYND domain containing 3)
- TCF12 (transcription factor 12)
- TIMM9 (translocase of inner mitochondrial membrane 9)
- TJAP1 (tight junction associated protein 1)

Down-regulated or lower (33):
- AP3S2 (adaptor related protein complex 3 subunit sigma 2)
- APOC4 (apolipoprotein C4)
- ASGR2 (asialoglycoprotein receptor 2)
- BAD (BCL2 associated agonist of cell death)
- BBX (BBX high mobility group box domain containing)
- BCAT1 (branched chain amino acid transaminase 1)
- BLOC1S1 (biogenesis of lysosomal organelles complex 1 subunit 1)
- BRCA2 (BRCA2 DNA repair associated)
- C11orf71 (chromosome 11 open reading frame 71)
- CALM1 (calmodulin 1)
- CASKIN2 (CASK interacting protein 2)
- CDC45 (cell division cycle 45)
- CEP97 (centrosomal protein 97)
- CGREF1 (cell growth regulator with EF-hand domain 1)
- COG7 (component of oligomeric golgi complex 7)
- CRB1 (crumbs cell polarity complex component 1)
- CYP1A1 (cytochrome P450 family 1 subfamily A member 1)
- CYP2A7 (cytochrome P450 family 2 subfamily A member 7)
- DAXX (death domain associated protein)
- DENR (density regulated re-initiation and release factor)
- DHX9 (DExH-box helicase 9)
- ENTPD1 (ectonucleoside triphosphate diphosphohydrolase 1)
- EXT1 (exostosin glycosyltransferase 1)
- FAM13A (family with sequence similarity 13 member A)
- FEZ2 (fasciculation and elongation protein zeta 2)
- FYN (FYN proto-oncogene, Src family tyrosine kinase)
- HADHB (hydroxyacyl-CoA dehydrogenase trifunctional multienzyme complex subunit beta)
- HESX1 (HESX homeobox 1)
- PGGHG (protein-glucosylgalactosylhydroxylysine glucosidase)
- RECK (reversion inducing cysteine rich protein with kazal motifs)
- REX1BD (required for excision 1-B domain containing)
- RFX5 (regulatory factor X5)
- S100A13 (S100 calcium binding protein A13)

Gene list: CPC004 HEPG2 6H-venlafaxine hcl-10.0
